Cdk9 Degrader Multi-Targeted Cdk GSE89385 3
Homo sapiens, Enrichr library RNAseq Automatic GEO Signatures Human

Study: GSE89385
Set type: genes differentially expressed between conditions of a GEO RNA-seq study

Up-regulated or higher (250):
ATP5F1E TUBGCP6 GNAI2 DBI MTND4P12 TLE5 PRDX2 UQCRB MT-ND5 TYMS ENSA RPL11 AP2M1 FKBP1A RPS21 ATP5F1B ATP5MF AIF1 PCNT LIG1 EEF1A1 TPI1 NCAPH2 RPL41 COXFA4
SEM1 TMSB4X RPS11 GDI1 RPL30 RPS2P5 SRP14 CYTH2 CFL1 PGK1 SREBF2 TMA7 MTRNR2L12 ALDH1A2 RPL9P8 PGGHG BIRC5 RPL12 RHOA SERF2 MYL6 MT-ND4 HDAC1 CPSF1 COX7C
ITM2A ATP5ME GSTM1 TIMELESS SEPTIN1 RPL27 MFAP4 SNRPD2 SOD1 HNRNPA2B1 LRRC75A ATP5MG RPL27A COX6C RPLP0 HNRNPH1 RPL23A RPL10 COX7A2 FAM193B MTATP6P1 MT-ATP8 POLE LENG8 MTCO1P40
PEBP1 LSM4 UQCRQ GIGYF1 LDHB COX8A RPL37 UBL5 DCAF8 APRT LCP1 PKM RPL38 CCNL2 SEPTIN2 RPL22 MTND1P23 RPL7 CYFIP2 RPL31 TOMM7 RPL32 MTRNR2L6 POLR2G NDUFA1
GOLGA8B SUGP2 MSN CDK5RAP3 PPIA RPS14 NEDD8 RPS3 GLUD1 GNAS RPS12 CMPK1 FTH1 CSDE1 H3-3A OST4 MT-ND1 PFDN5 RPL36 ANKRD11 PILRB CHTF18 RPL10A CALM3 AGAP6
OAZ1 RPS18 RPLP2 COX6A1 DDX39B UBA52 RPL37A GPX4 RP11-761N21.2 RPL21 RPL39 NKTR PRDX3 SEPTIN6 HMGN2 RPS29 CAPNS1 SUMO3 RPS27A HNRNPC RPS24 RPS2 RPS17 FTL RPS23
DOCK2 TFDP1 COX4I1 DHFR RPL13A PDAP1 CDC37 RPS25 EEF1G MTND2P28 STMN1 MT-CO3 MDH1 MT-ATP6 CD99 RPS15 SKP1 ARHGDIB RPS20 PRDX1 MTCO1P12 H2AZ2 MACROH2A1 RPS9 HMGN1
RPS28 ATP5PF TMEM230 PRC1 AKR1B1 RPL18A RPL8 ELOB TXN FKBP8 XRCC6 UQCR11 C12orf57 RPS3A YBX1 RPL9 MT-ND6 RPL3 ENO1 CHCHD2 CD46 MT-ND4L EIF4G2 RPL35 TXNIP
PSME1 ARHGAP33 SH3BGRL MTRNR2L8 RPS13 TPT1 RPS6 MT-CYB LSS RPS10 GAPDH TMSB15A RPSA B2M STMP1 MT-CO1 ANP32E NME2 PABPC1 RHPN1 WDR90 RPS8 ANXA6 LRP8 FANCA
RPLP1 SNRPN PSAP RPS4X TMSB10 RPS19 MTRNR2L4 GSTP1 SCP2 SPTAN1 KNTC1 ACADVL ANXA5 FXYD2 OGT HINT1 RPL36A RPS5 MT-ND3 MTRNR2L1 STX16 RPS27 HDAC6 MT-ND2 MT-CO2

Down-regulated or lower (250):
ABCE1, AMD1, ANKHD1, APEX1, ARCN1, ARF6, ARID1B, ASF1A, ATG3, AURKA, BAZ1A, BCAS2, BRD2, BRIX1, BUB1, BYSL, C19orf48P, C4orf46, CALR, CANT1, CCDC117, CCDC86, CCNA2, CCNB1, CCNB2,
CCR9, CCT2, CCT4, CD2, CDC20, CDC6, CDCA5, CDKN2AIP, CDT1, CDV3, CEBPZ, CHTF8, CKS2, CLK1, CLTA, CLTC, CNOT8, CNP, COPS2, CSE1L, CSNK1A1, CSTF1, CUL3, CXCR4, DBF4,
DDIT4, DDX24, DDX3X, DDX42, DDX50, DNAJA1, DNAJA2, DNAJB1, DTL, DYNC1LI1, DYNLL1, EI24, EIF2S2, EIF3E, EIF3M, EIF4A2, EIF4E, ELF1, ERAL1, ETF1, ETS2, EXOSC9, FARSA, FASTKD4, FBXO5,
FEN1, FIP1L1, FOXK2, FTSJ3, GDI2, GEMIN5, GIMAP5, GIMAP6, GIMAP7, GLUL, GMNN, GMPS, GNA15, GNL2, GNL3, GPBP1, GRPEL1, GRSF1, GRWD1, GSPT1, H3-3B, HERPUD1, HJURP, HNRNPDL, HNRNPF,
HSPA13, HSPA1B, HSPA4, HSPA5, HSPA8, ICMT, INSIG1, IRF1, IRF2BP2, IST1, IWS1, JPT1, KDM3A, KPNA2, LDHA, LEO1, LRRC59, LTV1, MAK16, MANF, MCM6, MCMBP, METAP2, MFAP1, MIEF1,
MLX, MMADHC, MPHOSPH10, MRFAP1, MRFAP1L1, MRPL15, MRPL18, MRPS23, MRPS27, MRTO4, MSH6, MYB, MYC, NAA15, NCOA5, NET1, NFE2L1, NHERF1, NIFK, NMI, NOB1, NOL11, NOL7, NUP50, PAF1,
PCBP1, PCNA, PGAM5, PIK3R1, PNRC2, POGK, POLR2D, PPIF, PPP1R10, PPP1R8, PPP2CA, PPP2R2A, PPP4R3A, PRCC, PRKCH, PRPF4, PSMC2, PSMD14, PSMD7, PSMG1, PUF60, PWP1, QRICH1, RAB8A, RAD23B,
RAE1, RANBP2, RASSF5, RBM5, RHOU, RIOK1, RPL36AL, RPL7L1, RRP1B, RRS1, RSL1D1, RSRC2, RTCB, RTL6, SART3, SEL1L, SEPHS2, SF3B4, SHQ1, SIN3A, SLBP, SLC16A1, SLC38A2, SLC3A2, SLFN11,
SMARCAD1, SMC3, SNRNP40, SPN, SQLE, SRP68, SRPRB, SRSF1, SRSF2, SRSF3, SRSF7, STARD7, STAU1, STK17A, SURF6, SYPL1, TARDBP, TARS1, TGS1, TIMM23, TMEM131L, TMEM97, TOMM70, TOX, TRA2B,
TRIM24, TUBB4B, TXNL1, UBC, UMPS, UQCRFS1, USP1, USP7, WAPL, WDR3, WDR75, WDR82, WEE1, WTAP, YTHDF1, YTHDF2, YWHAG, YWHAH, ZC3H15, ZFAND5, ZFP36L2, ZNF146, ZNF22, ZNF266, ZNF639
